Organism: Homo sapiens
Source: Enrichr library RNAseq Automatic GEO Signatures Human
Set type: genes differentially expressed between conditions of a GEO RNA-seq study

Up-regulated or higher (250):
RGS4, AXIN2, LIF, MARCHF3, BTG3, ACSL3, PIGA, XBP1, ENTPD7, ZSWIM4, CCL20, VGLL2, ALAS1, IFNGR2, C2CD4B, TRAF1, NR4A3, PTGES, SLC7A5, GCNT4, SCARF1, GBP3, TFPI2, YRDC, BIRC3,
ESM1, STAT5A, GCH1, CBR3, DCPH1, NGF, IL7, SGK1, PMAIP1, XIRP1, BCL2A1, GPR84, EHD1, NFKBIA, TNFRSF11B, IER5, LGALS9, CXCL8, PLAUR, PDPN, F3, DUSP8, BIRC2, AEN, LRCH1,
ZNF267, TGIF1, HIVEP2, ATF3, CD83, CSRNP1, PPP4R4, RBM43, TRIM36, CAV2, PIM2, CSF1, ZC3H12A, SLC19A2, TIAM2, ERN1, IER3, IRGQ, SLC25A28, SLC41A2, DUSP10, CLCF1, C3orf52, MXD1, FBXO30,
NFKB2, TAP1, HELZ2, CYLD, CDC42SE1, NFKBIB, GFPT2, SH3PXD2B, ADAMTS4, TNFAIP2, CYB5R2, SELE, ELOVL7, TRAF3IP2, MRGPRX3, ELF3, CXCL2, RCAN1, FAM222A, IRAK2, PPP1R15A, SUSD6, NFKB1, ALCAM, ZNF697,
DDX3Y, IL19, MTHFD2, DCP1A, TRAF3, RIPK2, NAB1, MAPKAPK2, SMS, BBC3, NKX3-1, TRIM8, NRP2, PTGS2, PLAGL2, RASSF5, SEC24A, MICALL1, POLR3D, TLNRD1, ZC3H12C, TIFA, SLC2A1, DYRK3, INHBA,
GSAP, TOP1, CCL7, SPRY4, SLC43A2, IFNAR2, RFX5, AMPD3, SRPK1, TMEM217, TNFRSF10B, CAMK1G, CCL2, SMAD7, MTF1, KIAA1217, EREG, STX11, IL10, JUN, ACKR3, RP1-66C13.4, GOLGA7B, NFKBIE, IL32,
AK3, BPGM, RSPO3, TNFRSF9, PIM1, PELI1, SPAG1, CCL4, PTPN12, PNRC2, KDM6B, GPR37L1, GPRC5A, CD82, SMURF1, MTMR7, BARX2, DENND5A, HSPA1A, MAFF, AMMECR1L, PLPP3, BCL2L11, IL6, CLDND1,
LRRC49, RBM47, HIVEP1, NFKBIZ, ITSN2, C11orf96, BDKRB1, TNFRSF10D, IRF1, ID2, TMEM63B, DUSP6, FMNL3, KLF5, NOS2, CSF2, ADAMTS9, MSC, MAST4, MFSD2A, CXCL1, BID, GALNT4, LGALS9DP, LPXN,
RNF144B, LPAR1, CSRNP2, TBC1D10A, DUSP5, GBP1, TNFAIP3, PTX3, ANKRD33B, GBP1P1, CCL3, SDC4, NCOA7, VPS37A, BTG2, C1QTNF1, RP3-342P20.2, TNFAIP8, KPNA7, CSF3, PLK3, TNIP1, USP12, INSIG1, PPP1R15B,
CD274, SLC2A6, FGF2, ICAM1, OTUD4, MAP3K8, HS3ST3B1, SHB, SLC7A2, GBP2, C22orf23, CDKN1A, CCL4L2, NUP58, RFFL, CTB-16J4.1, CXCL3, ICAM5, MIDEAS, LDLR, DAAM1, RNF19B, APOL3, A4GALT, ZFYVE27

Down-regulated or lower (250):
ABCC5, ABRAXAS1, AF186192.5, AJUBA, AKAP1, AKTIP, AMIGO1, ANKMY1, ANXA2R, ARHGAP20, ARHGAP33, ARHGEF3, ASB8, ATOH8, BICRAL, BMF, C8orf58, CACNB3, CAMKK1, CAPRIN2, CATSPER1, CCDC121, CCDC6, CCDC8, CCN1,
CD79B, CDC50B, CDPF1, CHDH, CITED2, CLDN23, CLEC18A, CLEC18B, CMTM1, CSPG4P12, CTBP2P8, DAB2, DACT1, DCP1B, DDX43P1, DEPP1, DISP1, DLX5, DLX6, DNM1P51, DTNBP1, EEPD1, EHHADH, EHMT2, EPHB3,
ESPNL, EXD2, FAM167B, FAM187A, FAM53A, FAXDC2, FBXO17, FGD4, FIGN, FLRT1, FN3K, FRMD4B, FZD8, GAB1, GALM, GARNL3, GAS1, GATD1, GDAP1L1, GDF5, GDF7, GFAP, GJA3, GLI3, GPRASP3,
GPRIN3, GPSM2, HDAC11, HOXA10, HOXA11, HOXA3, HOXA6, HOXA9, HOXC5, HRCT1, HSPBAP1, ID3, IER5L, IFFO1, IFT38, IL17RD, INKA1, IRAK1BP1, IRS1, ITPRID1, JADE1, JHY, JRK, KANK2, KBTBD11,
KBTBD3, KBTBD7, KCTD21, KCTD7, LBH, LDB1, LETM2, LHX9, LMO2, LRIG3, MAF, MAP7D3, MBL1P, MBLAC2, MEX3B, MIMS2, MIR1199, MIR1915HG, MKS1, MKX, MOCS1, MRPS18B, MRPS27, MRTFB, MTUS1,
NET1, NKX3-2, NMT2, NR1H3, NUS1P2, NYNRIN, OSBPL7, OSGEPL1, PCDH18, PDE5A, PER3, PEX11B, PGAM1P5, PHOSPHO2, PIP4K2B, PLCD3, PLCG1, PLD4, PLEKHF1, POFUT3, PPL, PPP1R3B, PRAG1, PRCD, PRELID3A,
PRKCQ, PRR34, PRX, PSRC1, PTCD2, PXMP4, RAB3D, RBFA, RBMS2, RCOR3, RFXAP, RGMA, RHOBTB1, RNF144A, RORC, RP1-131F15.2, RP1-152L7.5, RP11-23J9.7, RP11-368J22.2, RP11-80I15.1, RPL5P30, RPSAP36, RTL10, RTN4RL1, RUNX1T1,
SALL2, SETDB2, SHC4, SHMT1, SIX1, SIX2, SIX4, SKIDA1, SMAD6, SMAD9, SMARCAL1, SOD2P1, SOX12, SPAAR, SPAG8, SPATA7, SSH2, STAG3L3, STK17B, SYDE2, TEF, TENT5B, TENT5C, TFAP4, THNSL1,
TIGD2, TIMCC, TMEM121, TMEM192, TMEM223, TMEM86A, TRAM2, TSHZ1, UNG, USP2, USP30, VPS26B, VPS37D, WEE1, WWP2, YPEL4, ZBTB3, ZFHX4, ZFP2, ZFP36L2, ZFP69, ZFP90, ZHX3, ZIC1, ZIC4,
ZNF135, ZNF214, ZNF285, ZNF287, ZNF30, ZNF324B, ZNF33B, ZNF34, ZNF391, ZNF441, ZNF491, ZNF510, ZNF512, ZNF512B, ZNF521, ZNF57, ZNF607, ZNF608, ZNF658B, ZNF69, ZNF703, ZNF74, ZNF792, ZNF815P, ZNF823

Set: Fibronectin Fragment Articular Chondrocytes GSE150411 1
Study: GSE150411
